# Tomivosertib_NCI-H1792

Organism: Homo sapiens
Source: Harmonizome dataset Tahoe Therapeutics Tahoe 100M Perturbation Atlas
Set type: drug perturbation
Association: gene-drug perturbation associations by differential expression of gene following drug perturbation
Measurement: gene expression by RNA-seq

Tomivosertib perturbation in NCI-H1792 cell line (Tahoe Therapeutics)

Increased expression (100):
GAPDH, AKAP12, VIM, CXCL8, FTL, CD44, MT2A, TIMP1, B2M, PCBP2, TMSB10, RPS6, LRRFIP1, HSP90AA1, SDK1, SERPINE1, ABTB2, ANGPTL4, RPS12, GPRC5A, PKM, RPS8, LDHA, APLP2, IFI6,
KTN1, ZSWIM6, RPL37A, CA12, RPLP1, IFI44L, FTH1, PITPNC1, RPS19, NAP1L1, EIF2AK2, ITGA2, MYC, LOC102724023, MARCKS, NDRG1, RPL31, STC1, LOXL2, PLOD2, ABL2, ASPH, PHLDA1, SAMD9, POTEF,
ECE1, EGR1, RPS17, EFNA5, BIRC3, ZFP36L1, AADAC, VEGFA, TGM2, HIVEP2, FOSB, MYADM, GBE1, HMGA1, RPL35A, EDIL3, RPL36, RACK1, NFATC2, RPL23, RPL37, EEF2, COXFA4L3, SP100, PARP14,
RPL32, RPL11, ALCAM, DTNA, S100A10, BNIP3, RPS3, PMEPA1, IFITM3, MYO10, RPLP2, EXT1, SQSTM1, PLIN2, CDCP1, PDGFA, ENO1, MAGI2, RPS27, RPS29, MBNL1, RPL28, SMAD3, PTK2, FAM107B

Decreased expression (100):
NAMPT, HSPA5, RBM39, HSP90B1, PDE4D, KDM3A, HIF1A, USP34, ABCA1, HDLBP, LOX, CSGALNACT1, FAM20C, GFPT1, PRELID2, MON2, CANX, OSMR, LRRC49, AHNAK, STRN3, ZMYND8, AOPEP, GOLGA4, PSD3,
ETV6, GPC6, OGA, DST, KANSL1, FN1, SBF2, OXSR1, DENND4A, TRPC4AP, LMAN1, KCNQ5, SPRED2, MARCHF6, ZBTB20, MAP4, SYT1, COL12A1, HERC4, NPC1, ZFAND3, ZCCHC7, CD109, ABCA6, RALA,
GOLGA3, UBR4, PJA2, MBD5, FBXL13, RAB1A, CNOT2, BIRC6, CD55, RICTOR, CDH13, WSB1, GCC2, YEATS2, CFDP1, ANKRD17, ZEB2, ANKIB1, LARP4B, CEP95, ZNF609, APP, DYNC1H1, AP3B1, TBL1XR1,
IGF1R, PID1, AAK1, MRPS6, PTPRK, NF1, MYO9A, TRPM7, GOLT1B, KLF7, ZFC3H1, NRP1, JMJD1C, PTGIS, SETD5, LCORL, RERE, CHD9, CACNA2D1, SMURF1, CDK13, SEC24D, CLTC, PTPRR, ARHGEF10
